Gene list: CPC009 A549 24H-BRD-A85712510-10.0
Species: Homo sapiens
Database: Enrichr library LINCS L1000 Chem Pert
Set type: genes differentially expressed after treatment with a drug or compound
Resource: https://clue.io/

Up-regulated or higher (60):
- ABCC3 (ATP binding cassette subfamily C member 3)
- ABHD6 (abhydrolase domain containing 6, acylglycerol lipase)
- ACSF2 (acyl-CoA synthetase family member 2)
- ALMS1 (ALMS1 centrosome and basal body associated protein)
- APMAP (adipocyte plasma membrane associated protein)
- ARHGAP35 (Rho GTPase activating protein 35)
- ARID3B (AT-rich interaction domain 3B)
- ASXL2 (ASXL transcriptional regulator 2)
- ATOX1 (antioxidant 1 copper chaperone)
- ATP6V0C (ATPase H+ transporting V0 subunit c)
- ATP6V1E1 (ATPase H+ transporting V1 subunit E1)
- BIRC5 (baculoviral IAP repeat containing 5)
- C6orf62 (chromosome 6 open reading frame 62)
- CASP6 (caspase 6)
- CCNC (cyclin C)
- CD86 (CD86 molecule)
- CD8A (CD8 subunit alpha)
- CDC14B (cell division cycle 14B)
- CETN3 (centrin 3)
- CHML (CHM like Rab escort protein)
- CLCNKB (chloride voltage-gated channel Kb)
- COLEC12 (collectin subfamily member 12)
- COX5A (cytochrome c oxidase subunit 5A)
- DPF2 (double PHD fingers 2)
- EID1 (EP300 interacting inhibitor of differentiation 1)
- ESR1 (estrogen receptor 1)
- FBLN2 (fibulin 2)
- GOSR1 (golgi SNAP receptor complex member 1)
- HMOX1 (heme oxygenase 1)
- HNF4A (hepatocyte nuclear factor 4 alpha)
- IDE (insulin degrading enzyme)
- IFT122 (intraflagellar transport 122)
- IGF2R (insulin like growth factor 2 receptor)
- ISG20 (interferon stimulated exonuclease gene 20)
- ITGA2B (integrin subunit alpha 2b)
- ITGA8 (integrin subunit alpha 8)
- ITSN1 (intersectin 1)
- KBTBD11 (kelch repeat and BTB domain containing 11)
- KIRREL1 (kirre like nephrin family adhesion molecule 1)
- LHX2 (LIM homeobox 2)
- MBNL1 (muscleblind like splicing regulator 1)
- MLLT11 (MLLT11 transcription factor 7 cofactor)
- MLNR (motilin receptor)
- MYL4 (myosin light chain 4)
- NCKAP1 (NCK associated protein 1)
- NOL7 (nucleolar protein 7)
- NRG1 (neuregulin 1)
- OGT (O-linked N-acetylglucosamine (GlcNAc) transferase)
- OR2W1 (olfactory receptor family 2 subfamily W member 1)
- PAPPA2 (pappalysin 2)
- PGRMC1 (progesterone receptor membrane component 1)
- PPP1R26 (protein phosphatase 1 regulatory subunit 26)
- PTPRA (protein tyrosine phosphatase receptor type A)
- PYCR3 (pyrroline-5-carboxylate reductase 3)
- SEC61A2 (SEC61 translocon subunit alpha 2)
- SNTB2 (syntrophin beta 2)
- STUM (stum, mechanosensory transduction mediator homolog)
- ULK2 (unc-51 like autophagy activating kinase 2)
- UTP25 (UTP25 small subunit processome component)
- VIPAS39 (VPS33B interacting protein, apical-basolateral polarity regulator, spe-39 homolog)

Down-regulated or lower (115):
- PLA2G4A (phospholipase A2 group IVA)
- EI24 (EI24 autophagy associated transmembrane protein)
- CASP2 (caspase 2)
- CUL4A (cullin 4A)
- RREB1 (ras responsive element binding protein 1)
- ABCG4 (ATP binding cassette subfamily G member 4)
- SMC4 (structural maintenance of chromosomes 4)
- ADM (adrenomedullin)
- LDAH (lipid droplet associated hydrolase)
- AKAP13 (A-kinase anchoring protein 13)
- CDC27 (cell division cycle 27)
- ELAVL1 (ELAV like RNA binding protein 1)
- FPR2 (formyl peptide receptor 2)
- DUSP4 (dual specificity phosphatase 4)
- SOX2 (SRY-box transcription factor 2)
- GABRQ (gamma-aminobutyric acid type A receptor subunit theta)
- UGGT1 (UDP-glucose glycoprotein glucosyltransferase 1)
- ABCG1 (ATP binding cassette subfamily G member 1)
- HMGCR (3-hydroxy-3-methylglutaryl-CoA reductase)
- LINC00588 (long independently transcribed non-coding RNA 588)
- CASP3 (caspase 3)
- TIMM10B (translocase of inner mitochondrial membrane 10B)
- CCT3 (chaperonin containing TCP1 subunit 3)
- ZNF148 (zinc finger protein 148)
- APOE (apolipoprotein E)
- OXA1L (OXA1L mitochondrial inner membrane insertase)
- EYA2 (EYA transcriptional coactivator and phosphatase 2)
- TPD52L2 (TPD52 like 2)
- CCDC15 (coiled-coil domain containing 15)
- CALM1 (calmodulin 1)
- ZMIZ1 (zinc finger MIZ-type containing 1)
- PSME3IP1 (proteasome activator subunit 3 interacting protein 1)
- AASDHPPT (aminoadipate-semialdehyde dehydrogenase-phosphopantetheinyl transferase)
- PGAP4 (post-GPI attachment to proteins GalNAc transferase 4)
- CLPP (caseinolytic mitochondrial matrix peptidase proteolytic subunit)
- MTCL1 (microtubule crosslinking factor 1)
- CXCR3 (C-X-C motif chemokine receptor 3)
- CSTF1 (cleavage stimulation factor subunit 1)
- VAT1 (vesicle amine transport 1)
- EIF3B (eukaryotic translation initiation factor 3 subunit B)
- ITGB5 (integrin subunit beta 5)
- CD33 (CD33 molecule)
- MAMLD1 (mastermind like domain containing 1)
- EPS8L3 (EPS8 signaling adaptor L3)
- ITGB6 (integrin subunit beta 6)
- ADSS2 (adenylosuccinate synthase 2)
- ZNF83 (zinc finger protein 83)
- ATP5MJ (ATP synthase membrane subunit j)
- FBXO9 (F-box protein 9)
- ACAT1 (acetyl-CoA acetyltransferase 1)
- AHCYL2 (adenosylhomocysteinase like 2)
- REEP4 (receptor accessory protein 4)
- EXOC6B (exocyst complex component 6B)
- CD24 (CD24 molecule)
- HMBS (hydroxymethylbilane synthase)
- AOAH (acyloxyacyl hydrolase)
- LILRB3 (leukocyte immunoglobulin like receptor B3)
- BZW1 (basic leucine zipper and W2 domains 1)
- CORO1A (coronin 1A)
- CLDN18 (claudin 18)
- PRB1 (proline rich protein BstNI subfamily 1)
- DDX19A (DEAD-box helicase 19A)
- KHDC4 (KH domain containing 4, pre-mRNA splicing factor)
- ARHGEF18 (Rho/Rac guanine nucleotide exchange factor 18)
- ETS2 (ETS proto-oncogene 2, transcription factor)
- ACOX1 (acyl-CoA oxidase 1)
- SMC3 (structural maintenance of chromosomes 3)
- CYB561 (cytochrome b561)
- CPM (carboxypeptidase M)
- ZNF586 (zinc finger protein 586)
- MISP (mitotic spindle positioning)
- EDNRA (endothelin receptor type A)
- DYNLL1 (dynein light chain LC8-type 1)
- AARSD1 (alanyl-tRNA synthetase domain containing 1)
- RPA1 (replication protein A1)
- ADCY2 (adenylate cyclase 2)
- LAMA3 (laminin subunit alpha 3)
- ZNF132 (zinc finger protein 132)
- GAS1 (growth arrest specific 1)
- PSME2 (proteasome activator subunit 2)
- COPS8 (COP9 signalosome subunit 8)
- NSUN6 (NOP2/Sun RNA methyltransferase 6)
- PKLR (pyruvate kinase L/R)
- HNRNPA3 (heterogeneous nuclear ribonucleoprotein A3)
- RBM15B (RNA binding motif protein 15B)
- AKAP17A (A-kinase anchoring protein 17A)
- CREBBP (CREB binding lysine acetyltransferase)
- CYP2C9 (cytochrome P450 family 2 subfamily C member 9)
- DBP (D-box binding PAR bZIP transcription factor)
- TMEM258 (transmembrane protein 258)
- B9D2 (B9 domain containing 2)
- INPP1 (inositol polyphosphate-1-phosphatase)
- CALCRL (calcitonin receptor like receptor)
- NPRL2 (NPR2 like, GATOR1 complex subunit)
- COPZ1 (coat protein complex I subunit zeta 1)
- ATPAF2 (ATP synthase mitochondrial F1 complex assembly factor 2)
- ATP2B1 (ATPase plasma membrane Ca2+ transporting 1)
- NRCAM (neuronal cell adhesion molecule)
- LIN7A (lin-7 cell polarity scaffold A)
- ARPP19 (cAMP regulated phosphoprotein 19)
- ACAA2 (acetyl-CoA acyltransferase 2)
- ERAP1 (endoplasmic reticulum aminopeptidase 1)
- TOP2A (DNA topoisomerase II alpha)
- NPEPL1 (aminopeptidase like 1)
- DBR1 (debranching RNA lariats 1)
- HMGCS1 (3-hydroxy-3-methylglutaryl-CoA synthase 1)
- FSHB (follicle stimulating hormone subunit beta)
- ITGB3BP (integrin subunit beta 3 binding protein)
- JUN (Jun proto-oncogene, AP-1 transcription factor subunit)
- IGFBP1 (insulin like growth factor binding protein 1)
- INTS15 (integrator complex subunit 15)
- RB1 (RB transcriptional corepressor 1)
- ANK2 (ankyrin 2)
- TMEM109 (transmembrane protein 109)
- UFM1 (ubiquitin fold modifier 1)
